# Cyclophosphamide-25 mg/kg in Water-Rat-Bone marrow-3d

Organism: Rattus norvegicus
Source: Enrichr library DrugMatrix
Set type: genes differentially expressed in rat or human cells and tissues after a compound
Resource: https://ntp.niehs.nih.gov/drugmatrix/

Up-regulated or higher (306):
Abcb6, Acly, Acta2, Adora3, Aif1, Akr1a1, Akr1b1, Alox15, Alox5ap, Anxa1, Apobec1, Apoe, Arhgdib, Atp5f1a, Atp5f1c, Atp5f1d, Atp5mc1, Atp5mc2, Atp5mc3, Atp5mf, Atp5pb, Atp5po, Babam2, Banf1, Bcap31,
Bri3, Bsg, Btf3, C1h11orf98, C1qa, C1qb, C1qc, C2, Calm2, Canx, Cavin3, Ccl2, Ccl6, Cd48, Cd63, Cdc42, Cdh1, Cdkn1a, Ceacam1, Cebpd, Cela1, Clec4a3, Clic2, Clta, Cma1,
Col4a1, Copb2, Cox5a, Cox7b, Cpa3, Creg1, Cstb, Ctla2a, Ctsc, Ctsf, Ctss, Ctsz, Cuta, Cxcl12, Cycs, Dapk1, Dars1, Dctpp1, Ddx1, Ddx6, Decr1, Dgat2, Dhrs1, Dnase1l3, Dnmt1,
Dohh, Dstn, Dusp2, Eef1b2, Eef1g, Eif2s1, Eif4a1, Eif4e2, Eif4ebp1, Eif5b-ps1, Emc6, Esd, Etf1, Exosc7, Fabp4, Fam111a, Fbl, Fbxl5, Fcgr1a, Fcgr3a, Fcgrt, Fcna, Fgf9, Fkbp11, Foxa3,
Fth1, Gabarap, Gadd45a, Gar1, Gars1, Gda, Gdi2, Gja1, Glmp, Glod5, Glul, Gngt2, Gpnmb, Gspt1, Gstp1, Hikeshi, Hmga2, Hmgn1, Hmox1, Hnrnpa1, Hnrnpf, Hp, Hprt1, Hrg, Hsbp1,
Hspa5, Hspa8, Hspe1, Ibsp, Id3, Ifit3, Ifngr1, Inhbe, Irf7, Isg20l1, Itgb2, Itm2c, Kcna2, Khk, Pnp, Lamp1, Lamp2, Lcn2, Lcp1, Ldha, Ldhal1, Lgals3, Lgals3bp, Lilrb4, LOC100910973,
LOC120101643, LOC366772, LOC498277, LOC685020, LOC685883, Lonp1, Lrba, Lrg1, Lyz2, Macir, Ebf3, Marcks, Mdh2, Mgat3, Mgmt, Mgst1, Micos10, Mif, Mmp2, Mrpl17, Mrpl42, Mrps5, Mrto4, Ms4a7, Nap1l1,
Ndufb5, Ndufs7, Nedd4, Ninj1, Nipsnap3a, Nkg7, Nlgn2, Nme1, Nme2, Nop58, Npc2, Npm1, Nptxr, Npy, Nsun2, Nxt1, Oas1k, Ogfrl1, Pcna, Pcolce, Pdlim1, Pecr, Pgk1, Pglyrp1, Phb2,
Pilrb2l2, Pklr, Plbd1, Pnrc2, Pole4, Popdc2, Ppa1, Ppif, Ppp1cc, Ppp1r18, Prdx1, Prdx4, Prf1, Prg2, Psma1, Psma5, Psmb10, Psmb7, Psmb9, Psmc2, Psmc4, Psme1, Pts, Pttg1ip, Rab27a,
Rack1, Rad23b, Raly, Ran, Rarres2, Rbm3, Rbm8a, RBMXRT, Rexo2, RGD1563521, Rhoc, Rnaset2, Rpl10, Rpl10a, Rpl29, Rpl32, Rpl35a, Rps10, Rps15, Rps17, Rps19, Rps20, Rps5, Rps6, Rps7-ps20,
S100b, Samd9, Samm50, Scn4a, Sdf4, Sdhb, Selenop, Selenow, Septin2, Septin9, Sert1, Slc25a3, Slc40a1, Slc48a1, Slc7a7, Slco2b1, Slpi, Smad5, Smco4, Snrpel1, Sod1, Sod2, Spic, Sqor, Srd5a3,
Srgn, Ssr2, Tacr1, Tagln2, Taldo1, Tatdn2, Tfdp1, Timm8a1, Tmed2, Tmem147, Tmem176a, Tmem65, Tpsab1, Trim28, Tsc22d1, Tuba1b, Txn1, Ubqln4, Uqcrc2, Uqcrh, Vcam1, Vim, Vmp1, Vps29, Vps51,
Vsir, Wdr83os, Ybx1, Zfp36l1, Zfp638, Zfx

Down-regulated or lower (294):
Abcb10, Abtb1, Akap12, Akap17a, Akt2, Alad, Alas2, Ankrd10, Ankrd13c, Anp32e, Ap1s2, Ap2m1, Arhgap11a, Arhgap45, Arhgef18, Arl4a, Arl5c, Arrb2, Atosb, Atp2b1, Atp6ap2, Atp6v0b, B3GNT1, Baz1b, Bcas2,
Blk, Bnip3l, Bpgm, Bst1, Btg2, Bzw1, C1qbp, Cad, Calm3, Carhsp1, Casp2, Ccni, Cd37, Cd40, Cd74, Cdc50a, Cdca8, Cdip1, Cdk1, Cdkn2c, Cdr2, Cdv3l1, Cert1, Chd3, Cib1,
Cic, Ckap5, Clk3, Clk4, Cnot10, Cnot8, Cnp, Cnpy3, Col10a1, Col1a1, Commd8, Cops4, Cpeb4, Ctbp1, Cul3, Cxxc5, Cyb561a3, Ddx54, Dennd4b, Dhrs11, Diaph1, Dnajc9, Dpp4, Dut, Dync1li2,
Ebf1, Eif5, Emb, Emc10, Etnk1, Fam117a, Fancd2, Farsb, Fbxo11, Fcmr, Fcnb, Fem1b, Fgl2, Fip1l1, Flna, Fmnl3, Fnbp4, Furin, Gbe1, Gclm, Glcci1, Gle1, Gmfg, Gnb1, Gpbp1,
Gpcpd1, Gripap1, Gusb, Gypc, H1f0, Haus4, Hbs1l, Hectd1, Hemgn, HIAT1, Hip1r, Hipk1, Hmces, Hmgb2, Hmgn3, Hnrnpk, Hnrnpm, Hopx, Ifrd2, Igfbp5, Imp4, Incenp, Ip6k1, Itpa, Kat2b,
Kcnn4, Kel, Kif15, Kifc1, Klc1, Kmt2c, Kmt5c, Lig1, Lig4, Lmo4, LOC120102456, LOC685548, Lsm14a, Lyl1, Lypla2, Macroh2a1, Maf1, Med25, Memo1, Minpp1, Mki67, Mknk1, Mkrn1, Mmp14, Mmp9,
Mogs, Mpnd, Mpp1, Mrpl28, Msl2, Msrb1, Myo9b, Nap1l4, Ncapd2, Nedd4l, Nfe2, Nid2, Nup210, Ogt, Pabir1, Pan3, Phf2, Pik3cd, Pip4k2a, Pip5k1b, Pkib, Plac8, Pnrc1, Polr2g, Ppp1cb,
Prc1, Prdx2, Prkd2, Prkd3, Prpf39, Prph, Prr14, Psma2, Psma6, Psmd2, Psme4, Ptp4a3, Ptpa, Ptpn6, Puf60, Pum2, Racgap1, Ralgps2, Rbm10, Rbm39, Rbpms2, Rec114, Rere, Rfc1, RGD1561181,
RGD1564906, Rhoa, Rmnd5a, Rnpc3, Rpl12, Rpl23, Rpl6, Rps11, Rps3a, Rps8, Rrm1, Rsad2, S100a4, S100a9, Sart3, Sdcbp, Serbp1, Sf3b2, Sfpq, Sit1, Skap2, Slc16a1, Slc30a9, Sltm, Slu7,
Smc3, Snw1, Snx3, Sparc, Spcs3, Spop, Sptbn1, Srrm2, Srsf11, Srsf5, Ssx2ip, St3gal6, Stk10, Stk38, Stmn1, Stradb, Strip1, Syk, Synj1, Syvn1, Tada1, Tcp1, Tcp11l2, Tjap1, Tln1,
Tlnrd1, Tmcc2, Tmem131l, Tmem256, Tmem263, Tmem50a, Tmod1, Tmpo, Tomm22, Top1, Tprg1l, Tpt1, Trak2, Tsc22d4, Tspan3, Tubb4b, Tubb5, Ube2b, Ube2f, Ube2r2, Ubxn6, Ucp2, Uhrf2, Urod, Use1,
Usp32, Usp33, Usp5, Vdac2, Wbp2, Wdr1, Wdr13, Wdr45, Wipf1, Xpo7, Ybx3, Ypel3, Ypel4, Ywhah, Zc3h15-ps3, Zfand6, Zfc3h1, Zfp36l2, Zfp414
